MGS862 Murine age32wk heart apoE deficient failing rosiglitazone treated v WT GSE28031
Mus musculus, Enrichr library SysMyo Muscle Gene Sets

Study: GSE28031
Set type: genes differentially expressed in disease samples or models against controls
Resource: http://sys-myo.rhcloud.com/

Down-regulated or lower (54):
Acaa2, Acot1, Adra1b, Alas2, Ano10, Aplnr, Apoe, Aqp1, Bcam, C1qtnf9, Carns1, Casq1, Dhrs4, Ech1, Eci1, Errfi1, Fbp2, Gadd45b, Hdac5, Hhatl, Hopx, Ift81, Itm2a, Ivd, Kcna5,
Kcnip2, Klf15, Lingo3, Lrg1, Mlycd, Myh7, Myom2, Nr1d1, P3h4, Pdk4, Phlda1, Plin5, Pnkd, Ptp4a3, Ramp1, Rftn1, Rtn2, Slc25a22, Slc25a34, Slc25a37, Slc27a1, Slc41a3, Sybu, Tacc2, Tesc,
Timp4, Tspan7, Ucp3, Wdfy1
